CPC019 PC3 24H-BRD-K61105081-10.0
Homo sapiens, Enrichr library LINCS L1000 Chem Pert

Set type: genes differentially expressed after treatment with a drug or compound
Resource: https://clue.io/

Up-regulated or higher (48):
C10orf95, PTK2B, GTPBP8, BCKDHB, APBA1, DUSP22, B3GALT2, GHRHR, ESR1, ADAR, CLDN7, H4C4, CLN8, ITIH3, CACNB2, IPO9, NEU2, TALDO1, CLEC4A, ADH5, APEH, ATF1, DICER1, CTSE, FAM149B1,
AMDHD2, GOLGA1, CHRNA2, HDAC6, KIRREL1, ATP2B1, AK2, CA4, CLN5, TANC2, AAGAB, GEMIN4, FERMT2, FRMPD1, ARHGAP22, NOS3, ATXN2L, CCDC144A, PLS1, EIF1AX, CAPN9, HNRNPH3, GLUL

Down-regulated or lower (5):
ATP2B2 EED GJB3 MAPKBP1 PTPN22
